# vinylidene-chloride

Organism: Homo sapiens
Source: Harmonizome dataset LINCS L1000 CMAP Chemical Perturbation Consensus Signatures
Set type: small molecule perturbation
Association: gene-small molecule associations by differential expression of gene following small molecule perturbation
Measurement: gene expression by L1000 assay

Increased expression (2):
RBM34 SNAP25

Decreased expression (2):
MAMLD1, DUSP13B
